Organism: Homo sapiens
Source: Enrichr library LINCS L1000 Chem Pert
Set type: genes differentially expressed after treatment with a drug or compound
Resource: https://clue.io/

Up-regulated or higher (8):
- SMNDC1 (survival motor neuron domain containing 1)
- CD81 (CD81 molecule)
- SH3BP5 (SH3 domain binding protein 5)
- BHLHE40 (basic helix-loop-helix family member e40)
- AMACR (alpha-methylacyl-CoA racemase)
- ATP2B1 (ATPase plasma membrane Ca2+ transporting 1)
- RAC2 (Rac family small GTPase 2)
- TRIM13 (tripartite motif containing 13)

Down-regulated or lower (1):
- NOTCH1 (notch receptor 1)

Set: CPC014 MCF7 6H-gr-103-10.0
